Organism: Homo sapiens
Source: Harmonizome dataset NIBR DRUG-seq U2OS MoA Box Gene Expression Profiles
Set type: drug perturbation
Association: gene-drug perturbation associations by differential expression of gene following drug perturbation
Measurement: gene expression by RNA-seq

Increased expression (75):
- CST3 (cystatin C)
- RPL37 (ribosomal protein L37)
- RPL18A (ribosomal protein L18a)
- RPL35 (ribosomal protein L35)
- NDUFS4 (NADH:ubiquinone oxidoreductase subunit S4)
- APRT (adenine phosphoribosyltransferase)
- RPS29 (ribosomal protein S29)
- TMSB10 (thymosin beta 10)
- RPLP2 (ribosomal protein lateral stalk subunit P2)
- RPS16 (ribosomal protein S16)
- RPLP1 (ribosomal protein lateral stalk subunit P1)
- ELOB (elongin B)
- RPL31 (ribosomal protein L31)
- FAU (FAU ubiquitin like and ribosomal protein S30 fusion)
- COX8A (cytochrome c oxidase subunit 8A)
- RPS27 (ribosomal protein S27)
- MCM4 (minichromosome maintenance complex component 4)
- COX6B1 (cytochrome c oxidase subunit 6B1)
- POLR2L (RNA polymerase II, I and III subunit L)
- RPS21 (ribosomal protein S21)
- UQCR11 (ubiquinol-cytochrome c reductase, complex III subunit XI)
- RPS19 (ribosomal protein S19)
- C19orf33 (chromosome 19 open reading frame 33)
- RPS18 (ribosomal protein S18)
- NDUFA11 (NADH:ubiquinone oxidoreductase subunit A11)
- RPL27A (ribosomal protein L27a)
- RPS7 (ribosomal protein S7)
- SNRPD2 (small nuclear ribonucleoprotein D2 polypeptide)
- RPL28 (ribosomal protein L28)
- RPS26 (ribosomal protein S26)
- RPL34 (ribosomal protein L34)
- NDUFB11 (NADH:ubiquinone oxidoreductase subunit B11)
- GSTP1 (glutathione S-transferase pi 1)
- ZNHIT1 (zinc finger HIT-type containing 1)
- RPL13A (ribosomal protein L13a)
- RPS24 (ribosomal protein S24)
- RPS17 (ribosomal protein S17)
- BOLA2B (bolA family member 2B)
- ATP5MC1 (ATP synthase membrane subunit c locus 1)
- SNU13 (small nuclear ribonucleoprotein 13)
- PSMB1 (proteasome 20S subunit beta 1)
- RPL27 (ribosomal protein L27)
- TRMT112 (tRNA methyltransferase activator subunit 11-2)
- PFDN5 (prefoldin subunit 5)
- MRPL52 (mitochondrial ribosomal protein L52)
- UQCC2 (ubiquinol-cytochrome c reductase complex assembly factor 2)
- UQCRQ (ubiquinol-cytochrome c reductase complex III subunit VII)
- TMEM256 (transmembrane protein 256)
- RPL36 (ribosomal protein L36)
- RNASEH2C (ribonuclease H2 subunit C)
- ROMO1 (reactive oxygen species modulator 1)
- DDTL (D-dopachrome tautomerase like)
- RPL19 (ribosomal protein L19)
- MRPL51 (mitochondrial ribosomal protein L51)
- RPS27A (ribosomal protein S27a)
- RBM8A (RNA binding motif protein 8A)
- RSL24D1 (ribosomal L24 domain containing 1)
- ATP5MF (ATP synthase membrane subunit f)
- POLR2G (RNA polymerase II subunit G)
- PSMB6 (proteasome 20S subunit beta 6)
- ANXA2 (annexin A2)
- ATP5IF1 (ATP synthase inhibitory factor subunit 1)
- PHPT1 (phosphohistidine phosphatase 1)
- UBB (ubiquitin B)
- UQCR10 (ubiquinol-cytochrome c reductase, complex III subunit X)
- TMEM258 (transmembrane protein 258)
- NDUFB4 (NADH:ubiquinone oxidoreductase subunit B4)
- C12orf57 (chromosome 12 open reading frame 57)
- POLR2J (RNA polymerase II subunit J)
- SSR4 (signal sequence receptor subunit 4)
- RPL15 (ribosomal protein L15)
- MRPL14 (mitochondrial ribosomal protein L14)
- RPS5 (ribosomal protein S5)
- OXA1L (OXA1L mitochondrial inner membrane insertase)
- TMEM151B (transmembrane protein 151B)

Decreased expression (6):
LRRC37B, FSCN1, ACO1, UBL4A, PMEPA1, NFKBIA

Gene list: AW-16-2259_10uM
Dose=10uM, 6-chloro-3-(3-(dimethylamino)propyl)-2-thioxo-2,3-dihydroquinazolin-4(1H)-one, NOX2 inhibitors targeting CYBB (Novartis, 16384282)
Link: https://pubchem.ncbi.nlm.nih.gov/compound/16384282
